Gene set: Rifampin-99 mg/kg in CMC-Rat-Liver-1d
Species: Rattus norvegicus
Database: Enrichr library DrugMatrix
Set type: genes differentially expressed in rat or human cells and tissues after a compound
Resource: https://ntp.niehs.nih.gov/drugmatrix/

Up-regulated or higher (330):
C17h6orf62-ps1, Pgap2, Bloc1s2, Mrps23, Atp6v1h, Mrps33, Cbr4, Araf, Pgrmc1, Apoa5, Atp6v1c1, Pbld1, Selenof, Cox19, Golga7, Cyp2e1, Acsl1, Ugt2b15, Emc3, Cpn1, Gstm1, Gsta3, Emc10, Ndufb11, Smim7, Apcs,
Fth1, Tmem223, Enpp1, Kcnb1, Vps29, Abi1, Npc2, Agxt2, Dnajc15, Rheb, Rnh1, Klkb1, Nedd8, Cops9, Kynu, Fndc3a, Glyatl2, Tprg1l, Slco1a1, Fmo1, Wbp2, Ap2m1, Prdx2, Rpl6, Pttg1ip,
Polr2g, Dnajc24, Ebp, Tbce, Phpt1, Dlc1, Olr1, Adi1, Cyp2f4, Dohh, Rpl10, Lamtor1, Cd302, Mrpl28, Dram2, Dmac1, Nek7, Apoa2, Pkdcc, HSD3B, Serpina11, Cyp4f6, Nsdhl, Tmem14c, Use1,
S100a16, Prdx4, Ppp1cc, Ubxn6, Eif2s3, Cpt2, C18h18orf32, CES5, Cfi, Cdo1, Mrpl14, Lrpprc, Maf1, Mst1, Gpat4, Rarres2, Jtb, Selenop, Gstt3, Ctsc, Kansl1l, Uxt, Exosc4, Msrb1, Il1rap,
Smim8, Ca5a, Stmp1, Decr1, Timm23, Hadh, Acadl, Prdx1, Snrnp25, Pccb, Pole4, Psma6, Polg2, Sc5d, Cd1d1, RGD1561181, Tmt1a, Acox2, Cd14, Abcc2, Gjb1, Rack1, Kat2b, Slc22a7, C5h1orf210,
Cldn3, Dcxr, Txndc15, Dctpp1, Mrpl17, Masp2, Ces1e, Stradb, Lrp11, Selenow, Eci3, Ei24, Pon1, Mrps24, Slc27a2, HIST1H4B, Fgf9, Nubp1, Dpys, Ypel3, Hikeshi, Hsd17b2, Rnf7, Pigr, Plpp3,
Dnpep, Cpq, Inmt, Vps25, Mgat1, Cyp3a23-3a1, Canx, Tmem176a, Osgin1, Cept1, C3, Cpt1a, Fads1, Mtarc2, Adh1c, Cmpk1, Mbl1, Pnrc2, Ahcy, Ostf1, Orm1, Otc, Rps19, Mat2b, Ugp2,
Parl, Psme1, Mtch2, Scarb1, Cyp2c6, Vtn, Tmem9b, Hacd2, Akr7a3, Serpina3c, Hao2, Tmem50a, Plg, Igfbp3, Ube2b, Rcl1, Cyp3a18, Slc25a20, Gtf2b, Rab11a, Tmem254, Depp1, Rbp1, Maob, Slc37a4,
Mcee, Arpin, Dpyd, Psmc1, Tmem205, Nae1, Nme3, Tmem218, C4bpb, Hsd3b7, Atp5mc2, Ctla2a, Csad, Clec4f, Fcgrt, Mrpl15, Pold4, Itm2c, Cox14, LOC120101643, Srsf5, Akr1d1, Tarbp2, Tmbim6, Pgls,
Pet100, Msmo1, H1f0, Serpina3m, C4bpa, Slc38a3, Arf5, Polr2i, C5l1, Polr2f, Spp2, Trappc2l, Amacr, Sdf2l1, Htra1, Rnls, Ctsf, Ehhadh, Cyp8b1, Tent2, Prodh2, Cdc42, Col18a1, Cyb5a, Cox5a,
Mpc1, Gk, Sparcl1, Rpl10a, Camk1, Rnf5, Sdf4, Ephx1, RGD1565157, Serf2, Tmem256, Hbp1, Abhd14b, C9, SULT1C1, Babam2, Pacc1, Acad8, Ammecr1l, Ces1c, Timm13, Enpp2, Galnt11, Tmem126a, Sult2a1,
Selenbp1, Plrg1, C1qc, Asgr1, Apoa1, Stard10, Psmb7, Hmgcr, Kmt2b, Cd63, Laptm4b, Sod1, Mvk, Fmo5, Idi1, Cyp7a1, Lias, Tyrobp, Itih3, Ctss, Cops4, Psmb3, Pmvk, Npm1, Churc1,
Zfp260, Lamp1, Atp5pb, Calm2, Plk2, Bola1, Acox1, Mterf4, Gstp1, Nfe2l2, Hacl1, Acsm2, Dstn, Alb, Mrpl9, Tspan12, Txndc12, Erlin1, Hprt1, Bet1, Cnppd1, Ssna1, Alcam, Ephx2, Sccpdh,
Hsd17b6, Thada, RGD1564906, Psmd9

Down-regulated or lower (270):
Ndufv2 Map2k5 Rnf10 Tmed9 Banf1 Scp2 Nipsnap1 Pklr Irf2bpl Lypla1 Larp4b Inhbe Apoc1 Acat1 LOC100125365 Glul Avpr1a Bsg Hmgn1 G6pc1 Gclc Hrg Park7 Akr1a1 LOC685548
Serp1 Creld2 Rps3a Pecr Mgat4b Psph Kcna2 Fabp1 Stac3 Ldha Srd5a1 F10 Hmgcs1 Nrep Mogs G0s2 Isca2 Memo1 Pcbp1 Dgat2 Gldc Pemt C2 Glod5 Popdc2
Kmo Etfb Mif Ghdc Gck Aspg Ttc13 Ran Hibadh Faap24 Slc25a25 Acp2 Akt1 Tubb4b Slpi Adamts1 Mgat3 Txn1 Luc7l2 Psmc2 Sumo3 Lhpp Pfkfb1 Ubl3 RGD1309362
Cp Ankrd13c Sdhb Lman1 Nlgn2 Med1 Ca3 Gch1 Mrpl41 Shfl As3mt Tmed7 Ssr3 Sert1 Haao Psma4 Apoe Fetub Trpm7 Rbis Ntmt1 Gnpnat1 Ctsh Capn15 Lipc
Cnot8 Me1 Prelid1 Mdh2 Atp5mf Apoo Rtcb Nfib Rps20 Cdc50a Spcs3 Sar1b Rpl32 Zc3h15-ps3 Sephs2 Fabp7 Gsta2 Txnip LOC120102456 C13h1orf115 Cyp51 Aadat Nptxr Gnmt Acly
Dapk1 Mvd Esd Hsd17b10 Cideb C1qbp Aifm1 Dio1 Perp Comt Rad23b Cyp1a2 Mrfap1 Hypk Nupr1 Upb1 Pxmp2 Atp5f1c Tcp1 Phb2 Myadm Smpd1 Itih4 Pyroxd2 Gc
Slco2b1 Tm9sf2 Napa Cib2 Ddc Atp5mc3 Hspe1 Atp5f1a Hspa8 Adhfe1 Gcgr Rpl29 Acy1 Hnrnpk LOC690768 Snx3 Tpt1 Ibsp Tgoln2 Bckdhb Hhex Aldh6a1 Nudt4 Cd74 Unc50
Rpl35a Vmp1 Pck1 Scn4a Ldhal1 Ywhag Sars1 Serpina3n Proc Rpl23 Khk Abcb11 Uso1 Nr1h4 Cycs Gbe1 Ppp1r3c Reep6 Manf Id2 Sult1a1 Tsc22d1 Fasn RT1-Da Prph
Ccdc47 Ftcd Os9 Tars1 Serbp1 Kdelr2 Ppp2cb Tram1 Ndufa5 Uqcrc2 Chst10 Zfp36l1 Eef1b2 Hspa5 Rdh7 Ssr2 Mrps35 Mgst1 Nme2 Rps11 Ccl6 Rps8 Tsku Clpx Adora3
Cox7b Ppa1 Lrp1 Slc34a2 Pts Fbp1 Retsat Aldh3a2 Pabir1 Psmb4 Hmga2 Ethe1 Rnase4 Gfm1 Vps51 Tfrc Pah Atp5mc1 Rps17 Tacr1 Amfr Bkgd Baat Dusp2 Uqcrh
Rpl12 Rpl39 Fcna Cyp2c11 Tat Cyp2c22 Acadvl Eif4a1 Fam162a Sparc Psme2 Itpa Fgb Gabarap Tmem150a Smad5 Acaa2 Gspt1 Insig2 Grhpr
